Organism: Homo sapiens
Source: Enrichr library LINCS L1000 Chem Pert
Set type: genes differentially expressed after treatment with a drug or compound
Resource: https://clue.io/

Up-regulated or higher (58):
- ARID4B (AT-rich interaction domain 4B)
- SRC (SRC proto-oncogene, non-receptor tyrosine kinase)
- ATXN2L (ataxin 2 like)
- AKIRIN2-AS1
- NR0B1 (nuclear receptor subfamily 0 group B member 1)
- AKR1A1 (aldo-keto reductase family 1 member A1)
- GABBR1 (gamma-aminobutyric acid type B receptor subunit 1)
- ERLIN1 (ER lipid raft associated 1)
- AAGAB (alpha and gamma adaptin binding protein)
- KCTD14 (potassium channel tetramerization domain containing 14)
- AOX1 (aldehyde oxidase 1)
- APEH (acylaminoacyl-peptide hydrolase)
- SPICE1 (spindle and centriole associated protein 1)
- MRPL15 (mitochondrial ribosomal protein L15)
- NEUROG3 (neurogenin 3)
- NR0B2 (nuclear receptor subfamily 0 group B member 2)
- PIN1P1 (peptidylprolyl cis/trans isomerase, NIMA-interacting 1 pseudogene 1)
- PTMA (prothymosin alpha)
- PRPF18 (pre-mRNA processing factor 18)
- CDH3 (cadherin 3)
- GAPDH (glyceraldehyde-3-phosphate dehydrogenase)
- INTS9 (integrator complex subunit 9)
- ATP6V1E1 (ATPase H+ transporting V1 subunit E1)
- IGF1R (insulin like growth factor 1 receptor)
- CDHR1 (cadherin related family member 1)
- SLC29A1 (solute carrier family 29 member 1 (Augustine blood group))
- CLEC16A (C-type lectin domain containing 16A)
- SOS2 (SOS Ras/Rho guanine nucleotide exchange factor 2)
- CEP76 (centrosomal protein 76)
- KRT19P2 (keratin 19 pseudogene 2)
- LOX (lysyl oxidase)
- NPRL3 (NPR3 like, GATOR1 complex subunit)
- CD163 (CD163 molecule)
- OR1D2 (olfactory receptor family 1 subfamily D member 2)
- FRMPD4 (FERM and PDZ domain containing 4)
- NR3C1 (nuclear receptor subfamily 3 group C member 1)
- NOX4 (NADPH oxidase 4)
- SRCAP (Snf2 related CREBBP activator protein)
- SLC22A1 (solute carrier family 22 member 1)
- TBC1D1 (TBC1 domain family member 1)
- KCNN1 (potassium calcium-activated channel subfamily N member 1)
- ASMTL (acetylserotonin O-methyltransferase like)
- PPP2R5D (protein phosphatase 2 regulatory subunit B'delta)
- MPP3 (MAGUK p55 scaffold protein 3)
- PTPRO (protein tyrosine phosphatase receptor type O)
- CALU (calumenin)
- TES (testin LIM domain protein)
- CACNA1I (calcium voltage-gated channel subunit alpha1 I)
- DIMT1 (DIM1 rRNA methyltransferase and ribosome maturation factor)
- GRK6 (G protein-coupled receptor kinase 6)
- UBR7 (ubiquitin protein ligase E3 component n-recognin 7)
- DAPK1 (death associated protein kinase 1)
- DTX2 (deltex E3 ubiquitin ligase 2)
- SOD2 (superoxide dismutase 2)
- ISYNA1 (inositol-3-phosphate synthase 1)
- LGALS8 (galectin 8)
- ACSF2 (acyl-CoA synthetase family member 2)
- PLSCR2 (phospholipid scramblase 2)

Down-regulated or lower (63):
- CBLB (Cbl proto-oncogene B)
- ITGA10 (integrin subunit alpha 10)
- EPB41L1 (erythrocyte membrane protein band 4.1 like 1)
- ATP6V1C1 (ATPase H+ transporting V1 subunit C1)
- BTF3 (basic transcription factor 3)
- CASP2 (caspase 2)
- DUSP4 (dual specificity phosphatase 4)
- DOCK6 (dedicator of cytokinesis 6)
- WEE1 (WEE1 G2 checkpoint kinase)
- TMCO1 (transmembrane and coiled-coil domains 1)
- HADHB (hydroxyacyl-CoA dehydrogenase trifunctional multienzyme complex subunit beta)
- AGXT (alanine--glyoxylate aminotransferase)
- SOCS2 (suppressor of cytokine signaling 2)
- GLP2R (glucagon like peptide 2 receptor)
- ATP2A3 (ATPase sarcoplasmic/endoplasmic reticulum Ca2+ transporting 3)
- PIN1 (peptidylprolyl cis/trans isomerase, NIMA-interacting 1)
- BCAT1 (branched chain amino acid transaminase 1)
- CHD3 (chromodomain helicase DNA binding protein 3)
- CDK19 (cyclin dependent kinase 19)
- CISD1 (CDGSH iron sulfur domain 1)
- IL6ST (interleukin 6 cytokine family signal transducer)
- H2AC11 (H2A clustered histone 11)
- ADRB2 (adrenoceptor beta 2)
- ATG9A (autophagy related 9A)
- MRPS16 (mitochondrial ribosomal protein S16)
- RRN3 (RNA polymerase I transcription factor RRN3)
- DNPH1 (2'-deoxynucleoside 5'-phosphate N-hydrolase 1)
- BCLAF1 (BCL2 associated transcription factor 1)
- CIRBP (cold inducible RNA binding protein)
- TFDP1 (transcription factor Dp-1)
- COG7 (component of oligomeric golgi complex 7)
- HADH (hydroxyacyl-CoA dehydrogenase)
- EBP (EBP cholestenol delta-isomerase)
- CD7 (CD7 molecule)
- DYNLT3 (dynein light chain Tctex-type 3)
- H4C4 (H4 clustered histone 4)
- FLT1 (fms related receptor tyrosine kinase 1)
- CPS1 (carbamoyl-phosphate synthase 1)
- BCL7A (BAF chromatin remodeling complex subunit BCL7A)
- ARAP2 (ArfGAP with RhoGAP domain, ankyrin repeat and PH domain 2)
- CCDC92 (coiled-coil domain containing 92)
- METRN (meteorin, glial cell differentiation regulator)
- ELAVL1 (ELAV like RNA binding protein 1)
- CXCR1 (C-X-C motif chemokine receptor 1)
- NPEPL1 (aminopeptidase like 1)
- DICER1 (dicer 1, ribonuclease III)
- ACAT2 (acetyl-CoA acetyltransferase 2)
- KNOP1 (lysine rich nucleolar protein 1)
- EXOC6B (exocyst complex component 6B)
- ARRB2 (arrestin beta 2)
- WASHC4 (WASH complex subunit 4)
- C6orf62 (chromosome 6 open reading frame 62)
- RAI14 (retinoic acid induced 14)
- COL4A3 (collagen type IV alpha 3 chain)
- DHRS2 (dehydrogenase/reductase 2)
- FUBP1 (far upstream element binding protein 1)
- CNTLN (centlein)
- MTCL1 (microtubule crosslinking factor 1)
- IGHM (immunoglobulin heavy constant mu)
- TICAM1 (TIR domain containing adaptor molecule 1)
- CD207 (CD207 molecule)
- TSPAN6 (tetraspanin 6)
- ETF1 (eukaryotic translation termination factor 1)

Gene set: CPC009 MCF7 24H-BRD-K74989018-10.0
